# LJP006 HA1E 24H-mitoxantrone-0.37

Organism: Homo sapiens
Source: Enrichr library LINCS L1000 Chem Pert
Set type: genes differentially expressed after treatment with a drug or compound
Resource: https://clue.io/

Up-regulated or higher (183):
ABCA1, ABCB6, ABCG1, ABHD4, ACTA2, ADIRF, AKAP8L, ALDH7A1, ANGPTL2, ANKRA2, AREG, ARHGEF3, ASS1, ATF3, AZGP1, BAX, BCL6, BEX4, BLCAP, BTG2, CALML3, CAMK2N1, CASP1, CCND2, CCNG2,
CD36, CDKN1A, CEBPB, CES2, CHMP5, CLCA2, CLEC2B, CLU, COL17A1, COL4A5, COL4A6, CPE, CRYBG1, CSTA, CXADR, CXCL13, CXCL14, DDB2, DDR1, DGKA, DHRS7, DSC3, DSG3, DSP, DST,
DUSP14, DUSP4, DUSP5, DUSP6, DYRK3, EPS8L2, ETV5, FABP4, FAS, FDXR, G0S2, GADD45A, GALE, GDF15, GGA1, GPC1, GPR87, GSDME, GSN, HLA-B, HLA-C, HLA-G, HSD17B2, IER5, IFI16,
IFI27, IFI6, IGFBP6, IL13RA2, IL1A, IL1B, IL1RN, IL6R, INPP1, INPP5D, IRF9, ISG15, ITGA3, ITGB4, JAG1, KCNJ2, KIAA0930, KLF4, KLF5, KRT14, KRT15, KRT16, KRT17, KRT5, KRT6A,
KRT6B, LAMB3, LAMP3, LHX2, LIMK2, LRPAP1, MAF, MAFF, MAOA, MICALL1, NCF2, NDRG1, NID1, NT5E, OASL, OLFML2A, P4HTM, PEG3, PERP, PHLDA3, PKP1, PMAIP1, PPL, PRKAR2B, PRKX,
PSTPIP2, PTHLH, PTN, PTPRE, PTPRN2, RAB38, RALGDS, RBM47, REG1A, RETSAT, RGCC, RIOK3, RPS27L, RPS6KA1, S100A2, S100A8, S100A9, SAT1, SCPEP1, SDC1, SEL1L3, SELENOP, SERPINB5, SESN1, SFN,
SNAI2, SOX9, SPATA20, SPRR1B, STAT1, SYNM, TAP1, TENT5A, TERF2IP, TFAP2A, TFAP2B, TFPI2, TGFA, THBD, TIGAR, TIMP1, TLR4, TNFRSF10B, TNFRSF21, TOB1, TP53I3, TP53TG1, TP63, TRIAP1, TRIM2,
TRIM22, TRIM29, TWIST1, TXNIP, VWA5A, WIF1, XPC, ZMAT3

Down-regulated or lower (111):
- ABCC4 (ATP binding cassette subfamily C member 4 (PEL blood group))
- AMD1 (adenosylmethionine decarboxylase 1)
- ANXA6 (annexin A6)
- ASPM (assembly factor for spindle microtubules)
- AURKA (aurora kinase A)
- AURKB (aurora kinase B)
- AVEN (apoptosis and caspase activation inhibitor)
- BIRC5 (baculoviral IAP repeat containing 5)
- BUB1 (BUB1 mitotic checkpoint serine/threonine kinase)
- CCNA2 (cyclin A2)
- CCNB2 (cyclin B2)
- CCNF (cyclin F)
- CD58 (CD58 molecule)
- CDC20 (cell division cycle 20)
- CDCA3 (cell division cycle associated 3)
- CDH2 (cadherin 2)
- CDKN3 (cyclin dependent kinase inhibitor 3)
- CEMIP (cell migration inducing hyaluronidase 1)
- CENPA (centromere protein A)
- CENPE (centromere protein E)
- CENPF (centromere protein F)
- CENPN (centromere protein N)
- CETN2 (centrin 2)
- CKAP4 (cytoskeleton associated protein 4)
- CKS2 (CDC28 protein kinase regulatory subunit 2)
- CNN3 (calponin 3)
- COL5A1 (collagen type V alpha 1 chain)
- CRISP3 (cysteine rich secretory protein 3)
- CXCL1 (C-X-C motif chemokine ligand 1)
- CXCL12 (C-X-C motif chemokine ligand 12)
- CYP1B1 (cytochrome P450 family 1 subfamily B member 1)
- DAG1 (dystroglycan 1)
- DLGAP5 (DLG associated protein 5)
- EIF5A (eukaryotic translation initiation factor 5A)
- EPHB2 (EPH receptor B2)
- FAM171A1 (family with sequence similarity 171 member A1)
- FERMT2 (FERM domain containing kindlin 2)
- FN1 (fibronectin 1)
- FZD2 (frizzled class receptor 2)
- FZD7 (frizzled class receptor 7)
- GRB14 (growth factor receptor bound protein 14)
- HMMR (hyaluronan mediated motility receptor)
- HNRNPDL (heterogeneous nuclear ribonucleoprotein D like)
- IGHM (immunoglobulin heavy constant mu)
- IL6ST (interleukin 6 cytokine family signal transducer)
- INSIG1 (insulin induced gene 1)
- IPO5 (importin 5)
- ITGBL1 (integrin subunit beta like 1)
- JAM3 (junctional adhesion molecule 3)
- KDELR3 (KDEL endoplasmic reticulum protein retention receptor 3)
- KIF14 (kinesin family member 14)
- KIF15 (kinesin family member 15)
- KIF23 (kinesin family member 23)
- KLF2 (KLF transcription factor 2)
- LCN2 (lipocalin 2)
- LGR4 (leucine rich repeat containing G protein-coupled receptor 4)
- LSS (lanosterol synthase)
- MAL (mal, T cell differentiation protein (MAL blood group))
- MKI67 (marker of proliferation Ki-67)
- MOK (MOK protein kinase)
- MYC (MYC proto-oncogene, bHLH transcription factor)
- NCAPG (non-SMC condensin I complex subunit G)
- NME4 (NME/NM23 nucleoside diphosphate kinase 4)
- NR2F2 (nuclear receptor subfamily 2 group F member 2)
- NT5DC2 (5'-nucleotidase domain containing 2)
- NUSAP1 (nucleolar and spindle associated protein 1)
- PAICS (phosphoribosylaminoimidazole carboxylase and phosphoribosylaminoimidazolesuccinocarboxamide synthase)
- PBK (PDZ binding kinase)
- PDLIM5 (PDZ and LIM domain 5)
- PEBP1 (phosphatidylethanolamine binding protein 1)
- PIMREG (PICALM interacting mitotic regulator)
- PIP4K2A (phosphatidylinositol-5-phosphate 4-kinase type 2 alpha)
- PLCB4 (phospholipase C beta 4)
- POLR2I (RNA polymerase II subunit I)
- PRC1 (protein regulator of cytokinesis 1)
- PRKD3 (protein kinase D3)
- PSAT1 (phosphoserine aminotransferase 1)
- PSRC1 (proline and serine rich coiled-coil 1)
- PTGIS (prostaglandin I2 synthase)
- PTP4A2 (protein tyrosine phosphatase 4A2)
- PYCR1 (pyrroline-5-carboxylate reductase 1)
- QPRT (quinolinate phosphoribosyltransferase)
- RDH11 (retinol dehydrogenase 11)
- RHOB (ras homolog family member B)
- RRM2 (ribonucleotide reductase regulatory subunit M2)
- RTN3 (reticulon 3)
- SATB1 (SATB homeobox 1)
- SEPTIN11 (septin 11)
- SLC19A2 (solute carrier family 19 member 2)
- SLIT2 (slit guidance ligand 2)
- SORD (sorbitol dehydrogenase)
- SPC25 (SPC25 component of NDC80 kinetochore complex)
- SPCS3 (signal peptidase complex subunit 3)
- SPTLC2 (serine palmitoyltransferase long chain base subunit 2)
- SQLE (squalene epoxidase)
- STMN1 (stathmin 1)
- TBL1X (transducin beta like 1 X-linked)
- TBL1XR1 (TBL1X/Y related 1)
- TCF4 (transcription factor 4)
- TGFBR2 (transforming growth factor beta receptor 2)
- TGM2 (transglutaminase 2)
- TNS1 (tensin 1)
- TOP2A (DNA topoisomerase II alpha)
- TPM4 (tropomyosin 4)
- TPX2 (TPX2 microtubule nucleation factor)
- TTK (TTK protein kinase)
- UAP1 (UDP-N-acetylglucosamine pyrophosphorylase 1)
- UBE2C (ubiquitin conjugating enzyme E2 C)
- UCHL1 (ubiquitin C-terminal hydrolase L1)
- VCAM1 (vascular cell adhesion molecule 1)
- VCAN (versican)
